# BA-69-TQ80_0.1uM

Organism: Homo sapiens
Source: Harmonizome dataset NIBR DRUG-seq U2OS MoA Box Gene Expression Profiles
Set type: drug perturbation
Association: gene-drug perturbation associations by differential expression of gene following drug perturbation
Measurement: gene expression by RNA-seq

Dose=0.1uM, Aeg-3482, Apoptosis Inhibitors;Heat Shock Protein 70 (hsp70) Inducers;Stress-Activated Protein (SAP/Jun) Kinase Inhibitors targeting HSPA1A (Novartis, 698112)

Increased expression (55):
GAPDH, RPL37A, S100A2, RPL31, SELENOW, LSM7, RPL28, COX8A, RPLP2, RPS18, RPL18A, RHOG, OAZ1, EIF5AL1, CDC20, NDUFB10, MLF2, ATOX1, NDUFA9, RPL35A, KRT17, LMNA, NDUFA11, SNRPB, FAU,
TRAP1, PPDPF, RPL18, ROMO1, PRRX2, MANBAL, COMMD4, UBC, SSNA1, RPS15, COX6B1, RPS7, LPCAT4, PSMB6, ACTN4, SNRPD2, BOP1, MS4A15, RBM6, ADRM1, RAMP3, PTMS, HSD17B10, BLVRB, NDUFA3,
FIBP, BCAR1, MAPK12, IER3, BUD31

Decreased expression (36):
NDUFAF8, RPL11, DHRS2, RPL4, LAMTOR5, EGFL7, ARMC10, SLC25A5, SRP14, RPL23, RAN, NPC2, RAB5IF, RPL14, RPS8, ANAPC11, ZXDB, TARDBP, MTERF4, NME1-NME2, EIF3M, TRIM33, POLR1A, SPPL2A, C11orf58,
RPL3, EIF2S2, SARAF, CBFB, SNAPC1, SMIM12, CLPTM1L, RTF2, VPS72, HNRNPAB, ERBIN

Link: https://pubchem.ncbi.nlm.nih.gov/compound/698112
